Gene list: Progesterone receptor isoform B  GSE45643 mcf7:214
Species: Homo sapiens
Database: Enrichr library MCF7 Perturbations from GEO
Study: GSE45643
Set type: genes differentially expressed in MCF7 cells after a perturbation
Resource: http://www.ncbi.nlm.nih.gov/geo/

Up-regulated or higher (305):
KIFC1, CA12, CUEDC1, ERP27, MPZL2, UBE2T, PRPF4, TIMELESS, TYMS, ECT2, DEGS1, STK38, TNS3, ANXA1, TACC3, TUBB3, BCAS1, CENPE, NCAPG2, DIPK2A, PIMREG, TFPI, PCLAF, CDH3, LINC02875,
HMGB2, KCNN4, MYOF, ESPL1, TOP2A, TMPO, NUDT5, PRR11, LOC284379, CCNA2, ABHD3, APOD, TRIP13, THBS1, CDC45, NABP1, SAE1, HLA-DRB1, BAG3, RMI2, CEBPA, CKS1B, FLRT3, PRR14, SUSD1,
PHF19, AKR1C3, TMEM40, PDLIM1, GAS2L3, DEPDC1, GPX2, FHL2, ESR1, CKAP2L, PIGU, CALM2, KIF20B, TUBA1C, PADI3, CCN5, TUBB, EFHD2, RIPPLY3, UBAC1, BTBD3, RHEB, BORA, GTPBP4, H19,
DNAJB6, BARD1, TUBA1A, AQP8, TPM4, CFAP20, CDC20, DLGAP5, OIP5-AS1, ALDH3A1, RAD51AP1, RBMS1, FANCI, IFITM1, SEPHS1, CDCA8, RGS16, KNSTRN, PLK4, SYT1, TENT5A, SNRPF, MATN2, CDK1, HMMR,
BASP1, ZBED1, KIF14, H2AX, ZMYND19, LXN, LYPD6B, CEP55, DHRS3, TMPRSS2, SPTSSB, ANKRD50, ATP2B1-AS1, MCM2, GABBR2, DDIAS, ASF1B, PAWR, MELK, LAMC1, SACK1D, MAOA, UBE2C, RDX, COBLL1,
FZD2, SOCS2, AURKB, MYT1, FGFR3, NUP37, NTN4, PLA2G10, ZNF256, RHOBTB3, EPHA4, TOR3A, NYNRIN, TRIB1, ARL6IP1, CDC26, TXNDC12, CLDN9, ALG1L1P, TOMM40, CDKN3, ALDH1A3, AKIRIN2, CHAF1B, FRAS1,
PTTG3P, MTSS1, NCAPG, PRMT1, CYP24A1, FCGRT, CENPW, CCNB1, CKS2, GINS2, GTF3C5, TP63, IRS1, GDF15, ENC1, CDCA2, CENPK, SERPINA3, CENPF, CDCA3, ZWINT, CEP20, CDT1, OIP5, KCNJ8,
UGT1A6, DDX39A, ACTG2, TUBA1B, BUB1, DNAJC9, TROAP, TTF2, SPATS2L, PRNP, PABPC4, CDCA4, MR1, TSPYL5, PHLDA1, SCNN1A, PTTG1, ELF3, VPS29, ACTN1, SMIM22, GPRC5A, SPDL1, LMNB2, ELF4,
NUDT1, ADA, TRAFD1, RFC3, NCAPD2, CAV1, ACKR3, CXCL16, PCP4, PRC1, LAMB3, ARHGEF35, PPP1CC, FIRRM, RND3, NFKBIA, TFF1, KIF2C, FSCN1, ASPM, HNRNPA1P33, STIL, CENPN, RRM1, CDCA5,
ZG16B, AURKA, TMEM64, LMNB1, NUSAP1, CCNB2, HIRIP3, NDE1, KIF20A, SNRPG, STXBP6, HJURP, IRX4, CD36, CCNF, CENPA, PYCARD, POLE3, CD59, PAPSS2, ADM, KIF4A, DBP, H2AZ1, SHISA2,
BIRC5, TTK, GPN3, BCL2L12, HPRT1, ZNF462, PRIM1, LSM7, CDK6, NUP107, SIK1, NPNT, GULP1, POC1A, TNFRSF21, KNTC1, MSI2, SLC31A2, CDK2, NRP1, TUBB4B, NUAK1, CAV2, PTGES, MTMR11,
RANBP1, NECAB1, TRAK1, EZH2, RNASEH2A, UGCG, GFRA1, BTG2, NMB, CDK4, NR2F2, DARS2, PRSS8, TK1, MYC, PRSS23, ATAD2, SLC29A3, NFE2L2, PRDM4, TYMSOS, SPC24, KIF23, KPNA2, LIG1,
HDHD3, PBK, ANLN, SLC4A2, MAGOH

Down-regulated or lower (295):
UGT3A2, ARMCX3, ST6GAL1, SUSD2, TMEM150C, TSPAN9, EEF1A2, DNAJA4, GPX3, SASH1, NR2F1, ALCAM, BMP4, AUTS2, UPK1A, AHCYL1, HIGD2A, PWWP3B, TLE1, CCNG1, SPDEF, ELAPOR1, TMEM134, CEP15, ACOT4,
H3-3B, TM4SF1, STC1, IGFBP2, LTBP3, EFHD1, ECI2, SCARNA9, H2BC5, CKMT1A, H2BC21, PVALB, ALDH4A1, B3GNT1, S100A6, CBX6, BCL6, MT1A, MOCOS, ANTXR2, APLP2, PCDH10, ALDOC, FGFR4, SPRY1,
S100A16, TCF3, ANKRD34A, RHOB, H3C7, GRAMD4, FADS1, CEACAM6, ARFGEF3, SGSM3, LRRC26, RAB1B, RAP1GAP, PKIA, SIDT1, CREB3L4, ANKRD20A1, CKMT1B, KRTDAP, IFT122, PLGRKT, SELENOP, TENT5C, ID2, MUC1,
DHCR24, H3C11, TWIST1, KIF13B, KCNK2, ARL4A, REEP6, ABLIM3, SERP1, RET, CORO1B, ARHGAP39, DCDC2, IER3, SALL4, H2BC8, MB, ADCY6, DHRS1, TMEM268, PLAAT3, GHR, SMARCE1, RRP7A, PALS2,
C17orf58, CXCR4, HCAR1, H1-2, LRRC75B, RASL11B, MT1H, RXYLT1, DSC2, KCNJ13, NDUFAF6, PYROXD2, RHOQ, HSD17B14, TRIQK, CYSTM1, RGS11, CDC42EP5, RIMS2, SLC16A4, CYB561D1, RNVU1-18, CCDC9B, CSTA, CRACR2B,
MEF2D, ACAA2, KAZALD1, RNU1-3, REXO2, UNC5A, HBA2, SAMM50, ATP6V0A1, ACSS1, DELE1, LMCD1, RHBDL3, C9orf152, IFI6, SAP18, CGNL1, CERS6, GSTM1, SLC24A3, PGM5, PCMT1, OSBP, DNAJC22, H2AC17,
IRX3, SORL1, ACO2, ABCA1, H2AC19, GUCD1, GSTM2, H2AC8, COBL, RERGL, RAP2C, INHBB, TFF3, BNIP3, SCARNA13, TGFBI, H2AC6, PRRG2, VPS51, SRGAP3, MARCKS, MT2A, BLVRA, BBS1, PEX11A,
TPK1, PODXL, RFTN1, UST, MT1X, LCP1, SEC11C, MTURN, KCNS3, MPHOSPH6, PGM1, MGST1, EVL, NDRG1, TGFB3, TMX2, CPE, H2BC12, BLACAT1, TMEM94, SERHL2, UBL3, QPCT, CYP2J2, LYSMD2,
ACCS, ACAT1, TRAK2, ARHGAP8, CRELD2, CNOT12, LPIN1, CTNND2, REEP1, AIG1, KDELR3, MT1F, GCNT1, PITX1, PELI2, DNASE1L2, RNF145, INSIG2, PLEKHF1, ERGIC1, TSPAN5, SLC29A2, MSX2, PPP1R2, LARGE1,
EIF3D, BRMS1, DKFZP564C152, PITPNM1, DNAJC12, KRT86, TXNIP, HMGXB3, ODC1, TMEM18, PREX1, FNBP1, SELENBP1, SNORA12, SLIT2, DUSP1, CAP2, RHPN1, TRIB3, PAK2, APBB3, HSPA9, MMP16, MYB, STMN3,
GLS, YIPF1, KCTD3, HSD17B12, SLC2A10, HSPA5, GALNT12, IFT27, KCNMA1, LRFN5, CTSF, DMKN, ORMDL3, PPP1CB, YIF1A, CMBL, ACAD8, PXDN, LEMD1, MGP, IQCK, ARFGAP3, KRT7, PACSIN2, ATG16L1,
ZNF512, ARHGAP32, TRIM3, TMEM132A, HEBP2, DBNDD2, PDE4A, CCDC24, ATXN7L3B, H3C10, GUSBP2, RNVU1-7, WNT3A, GCAT, ASGR1, TNFRSF11B, H4C8, STRADB, ADIPOR2, ALDH3B2
